Gene list: DBF4
Organism: Homo sapiens
Source: Harmonizome dataset CM4AI KOLF21J CRISPRi Gene Perturbation Atlas
Set type: gene perturbation
Association: gene-gene perturbation associations by differential expression of gene A following perturbation of gene B
Measurement: gene expression by RNA-seq
DBF4 zinc finger.  (NCBI Entrez Gene Database, 10926)

Increased expression (291):
HRH4 TNNI1 RASA4B MYBPC1 PTAFR PROB1 CACNA1I ASB14 BCL7B FNDC7 TUBB8 NPY5R SERF1B PDYN PON1 CRB1 PLEKHG4 SLC6A18 GTF2IRD2B GRHL3 UCN SLC5A2 GIP ADGRE3 NPPC
ALOX12 PRELP POPDC1 SERF1A ANKRD34A TP53TG5 SPN FAM110D SPON2 CFAP58 PLA2G15 LHX1 MIXL1 SGCG FGF9 ACRBP DYRK4 MRC1 LGALS2 RASSF6 CA2 HSBP1L1 TDRD9 FTCD ZNF324
AOX1 C16orf86 ZNF696 S100A2 HEPHL1 MMP20 CORO6 EYA4 SPMIP9 CAPN9 ALX3 RD3 GSG1L OR6F1 MASP2 MIOX TMEM190 ZNF446 SMTNL2 LAMA4 SLC22A1 NFIX TTLL13 SEPTIN4 STRIT1
MAP3K4-AS1 C17orf114 C19orf85 LOC124902436 TENT5D ITPRID1 PLPP4 POU2AF3 INKA1 PLAAT2 LRRC51 COX8C PNPLA7 PTPRN PRB3 PCDHB14 PPP2R5B ACOT6 TM6SF1 DDX47 SPDYE6 ECT2L USH1G TAS2R5 PIGA
PCDHB13 PCDHB12 TMIE PLEK2 GTSF1 CACNG4 TMEM179 FAM186A SEMA3B KCNAB1 ICOSLG ARHGAP8 AXDND1 MAG TNFRSF19 NDRG1 PTPN20 NGFR ZFP69B KLK7 TEX12 CATIP CPM COL6A5 LIN7B
TRIM29 CFAP44 SERPINI2 FANK1 LRRC19 ART1 PTGDR LRRC17 FZD8 CHRNA1 NCR3LG1 KEL IL11 SLC47A1 SULT2A1 TMEM204 MAMDC4 TAC1 ZDHHC11B S100Z C3orf18 CDH10 TCEA3 GP1BA CCDC159
FNDC8 OR2F1 ABCG2 COX7B2 LMOD3 SHISA8 RTBDN ALDH1A3 TEX22 POU5F2 MSANTD1 ETV3L FRMPD1 PLAC8L1 NELL1 TTC36 CASQ1 DNAH7 CCDC178 TFCP2L1 NPM2 ZNF774 ASCL5 CHRDL2 OXER1
RP1 METTL24 HHIPL2 KCTD11 FSTL5 NEIL1 C4orf33 LCP2 KCNJ16 EPN3 SPEF1 BCAS1 ZNF750 RGR C10orf90 RBPJL TYR KLHL10 CLEC4A SIGLEC15 PIGM GRK4 MED30 ABHD14B WDR89
STMP1 ST3GAL2 MAPK13 DIP2C DCTN2 RGS6 PITPNB LYG1 MYH10 FOXN3 CPD RALGAPA2 HSPA8 FBXO34 KIF3B GLT8D2 TPST2 RHOBTB1 SCARA3 RNF130 B3GLCT TAP1 KCTD15 KCTD3 ARHGAP4
EIF5B PSAP SPEN ZBTB3 PRKCQ BCL10 NDUFAF3 RECQL DDX23 STAMBPL1 DESI1 SLC38A1 VEPH1 UBR1 CDK18 CCDC22 DLGAP3 SNAI1 HERC2 MTCH2 SPATC1 FCHSD1 EEF1G SELENOP AGFG2
MIEF2 EID3 FAS TMEM25 GMPR PTPRG SRRM1 ANKRD27 JPH4 CLCC1 APTX RNF185 CAPRIN2 RNF216 KDM2A DTNB WASHC4 NHSL1 DNAJB1 EDA CD99 ELK3 ATR SRGAP1 H2BC15
TYMP TAS2R30 IFIT5 BRICD5 ACP5 CCR10 TNRC6B HBQ1 DSCAM TBC1D2B RYBP DNER TMEM9 CCL26 MTRF1 SPRED2

Decreased expression (142):
GCNT1, PSMD7, POU6F1, TMEFF2, DOK6, PRR36, PGM2, SLC45A3, MSS51, CYP1B1, ZNF660, HAPLN4, CD74, TRIM52, CMTM3, SLC16A9, TLCD2, IGHMBP2, EBLN2, RPRML, TRIM45, REXO5, UBXN8, BNIP1, TBC1D25,
ZNF304, SPTB, MYL5, RNF39, CLVS2, RFESD, FMNL1, RBM11, CNTNAP3B, MADCAM1, CFAP74, ADH4, SLC26A8, MMP23B, SMIM29, ZNF555, CD164L2, PNMA3, MASP1, ZNF71, SUSD5, SYDE1, DHX58, FUCA1, MAP4K1,
SCTR, PARS2, PLA2G4A, DKKL1, GOLGA6L9, MPZL3, PDE1C, SSUH2, PPEF1, GPR87, DOK1, APOL2, ODAD4, CD86, MFNG, TSSK3, PDE1A, RFX5, OPLAH, DBF4, DCTN1, MAGEH1, MOB2, ANO5, LSM14A,
CHMP2B, ZNRD2, DPY30, USF2, GPR137, PAPPA, C11orf68, HECTD2, DONSON, KLF13, METTL13, DPP8, MTOR, GFOD1, BCL2L11, SDHAF2, NCKAP5, GAL3ST3, TSPAN2, TEX264, ADRA2C, SERPINB9, ID1, SON, PCBP1,
PDE4DIP, ACAA1, ESRRA, CCDC90B, NIPA1, ZNF345, NACA, TST, SPNS1, CHST12, ABRAXAS2, CRYBG1, BRF2, SEMA6D, SRSF1, ZNHIT1, RAD51C, COG1, GLRX2, PCDH10, COPRS, MRPL17, CCNQ, PIP4P1, EPHX2,
SLC10A7, TBC1D12, FABP3, TTC7A, OGFRL1, RIGI, SLC33A1, SLC39A13, COMMD4, NAPG, ATP6V1A, MRFAP1, NDUFB8, ZNF264, ATP6V0C, LGI4, PAQR3
